Organism: Homo sapiens
Source: Enrichr library LINCS L1000 Chem Pert
Set type: genes differentially expressed after treatment with a drug or compound
Resource: https://clue.io/

Up-regulated or higher (46):
CCL18 CDK2 CLCN7 ADH5 HHEX CA12 COL1A1 PLEKHH3 PTK2B ATF1 LRP3 PTGER4 ALMS1 DLGAP1 CIZ1 CLTA NAXD L1CAM HLTF DUSP22 RAP1GAP SMC1A DLGAP4 GMNN ATP2B1
NALF2 AKR1C3 CHRDL1 GPR12 CRISP1 NOTCH1 ARHGAP28 ABL1 CLPX ASAP2 CBFA2T2 CDC40 BATF DSG2 PLCE1 CEP76 DPYD BLTP1 EP400 CACYBP DNAJC9

Down-regulated or lower (11):
- ALPK1 (alpha kinase 1)
- ATP5MJ (ATP synthase membrane subunit j)
- CDK5RAP3 (CDK5 regulatory subunit associated protein 3)
- EXTL3 (exostosin like glycosyltransferase 3)
- GABBR1 (gamma-aminobutyric acid type B receptor subunit 1)
- HAVCR1 (hepatitis A virus cellular receptor 1)
- LPGAT1 (lysophosphatidylglycerol acyltransferase 1)
- LRRC15 (leucine rich repeat containing 15)
- PPAT (phosphoribosyl pyrophosphate amidotransferase)
- SMC4 (structural maintenance of chromosomes 4)
- ZNF10 (zinc finger protein 10)

Gene list: CPC002 PC3 24H-kn-93-10.0
